Set: Genes Down-Regulated In HD Markers In NSCs GSE74201
Species: Homo sapiens
Database: Enrichr library HDSigDB Human 2021
Study: GSE74201
Set type: gene signatures collected for Huntington's disease research
Resource: https://www.hdinhd.org/

Genes (549):
SEPTIN4, LRRC15, SSX9P, CDH15, APOBEC3H, CDA, MAB21L2, IL34, BDKRB2, IP6K3, PRSS50, TMIE, MATN2, PRMT8, ZCCHC18, SERPINA5, PTGDS, PRICKLE3, RASIP1, CD52, DSCAML1, PAX6, RGS11, CCDC183, ICAM4,
SOWAHA, INHBA, CD1D, TMEM144, CNBD2, SLC5A12, STING1, CIMAP1B, FXYD1, TAP1, ANO1, MYRF, ABCA4, C4B, PRSS33, GGTLC3, TCF21, CD40, SPN, LAMB3, CDH6, RET, PTCHD1, C3, ALDH3B1,
FBXO2, HPCA, USH1C, ASMT, CCL18, LINC00261, SYN3, KLK10, KRT20, SOX18, SSX3, RCAN3, PADI1, SULT1A1, PLA2R1, COL24A1, GDPD2, MST1R, RENBP, FAM47C, PID1, VWF, TMEM132D, FAM209A, ZSCAN10,
FTCD, CATSPERQ, PLXNC1, VRTN, DENND2C, CEMIP, DHRS3, SULT1A3, GRIN3B, S100A1, DUOXA2, PAMR1, ECSCR, FAM162B, ANKRD33, NTM, UNC5CL, KRT17, CXXC4, HPN, SPATA1, ETV2, KHDC3L, ITGB3, MT1X,
MMP10, EXTL1, EGFLAM, FLT3LG, KCNN1, HTRA3, HEYL, MST1, ESPN, RUNX2, DIPK1C, PAX2, CLDN19, BIRC7, NFIB, GJA4, MEIOB, SERTM2, CCDC3, CCDC160, PITX2, CCDC17, STAC, SSX1, MCTP1,
PLP2, TMC8, CD164L2, KCNQ4, RHBDL2, GIPR, ACP5, CACNA2D4, SSX2B, PRPH, GPR141, STMN2, TESMIN, CD72, CD93, FGD3, APOBEC3D, C4B_2, MYO15B, RELN, BHLHE40, AGT, NR0B1, FOXN4, ADAMTSL2,
APOC1, CYRIA, FSTL4, NKAIN4, FAM47DP, ABLIM3, SERPINF1, CCN3, LRRTM1, PTGER1, MAPK15, PTPRE, SLC52A2, GSG1L, HOXB6, SH3TC1, MEGF11, SLC25A35, SERPINB3, ATG16L2, SUCNR1, GXYLT2, CRYBB1, EBI3, UPB1,
MYCT1, SPON1, KLK8, RBKS, GGT2P, DRD2, FAM209B, FXYD3, PAQR6, TAC3, FBXO24, ANKRD53, HMX1, SULT1A4, MISP3, EPDR1, PAPLN, C7, FAM124B, VSTM2L, FCER2, ESM1, CAMK1G, PRELP, ADAMTS14,
MUC1, KCNJ16, ARMC3, PPEF1, RAX, ABCA17P, ADGRG5, TXNIP, COL15A1, TCIRG1, PMEL, HES7, LRG1, OPTN, SSX8P, TMT1B, LOXL4, FOXS1, FNDC11, ACCS, PTPRO, ISL2, ANGPT2, SHD, CDH23,
SLCO2A1, GRIK2, ZCCHC12, ITIH5, TNFAIP3, TBR1, KCNJ2, GIPC3, PKHD1, GALNT9, PYROXD2, EXOC3L2, SLC16A5, DNAAF3, CXCL1, DISP2, FOXD2, ARMC12, JPH4, RASD2, RSPO1, DOC2GP, DCT, CYTH4, RASGEF1A,
TSPOAP1, NGEF, MT2A, SSX4, ODAD1, ASIC3, NFATC2, PITX1, GGTLC1, PLCD4, CCM2L, ARHGAP40, LAPTM5, CYBA, TTLL10, THRB, PDE6B, ACRBP, SNX32, CRYBA4, SCARA5, DKK1, TLDC2, MST1L, INSYN1,
CLDN10, UTF1, STEAP1, SSX7, PIK3IP1, LGALS1, MMP9, CRIP1, TBC1D2, GNGT2, PCSK4, CCL3L3, AQP3, HS3ST1, CPNE4, VSX2, LSMEM2, NLRP1, NPY5R, GAPDHS, SLC9A3, APOL6, STAB1, ISG20, S100Z,
ATG9B, TTLL2, NPTX1, SLC5A5, RASGEF1B, GAS2, TMEM125, NOTUM, CTNNA2, CHRNA7, PRKG1, RBM11, GGT1, PGM5, SSX5, HAND2, EOMES, GBGT1, ADCY4, COL7A1, LTBR, SLC38A3, FAM47A, ABI3BP, PLEKHA2,
PIP5KL1, SMTNL2, SP7, LGI4, CXCL6, CD44, TBX10, XPNPEP2, SLC13A5, APOBEC3B, CCDC33, IL4I1, OTX2, ISL1, SOX17, ADAM33, TEKT2, KCNJ12, SULT1C2, EYA4, MPZL2, CXCL3, ITGB2, PRPH2, CCK,
TINAGL1, SFN, HDAC10, HOXB8, PLCXD3, LINGO3, SYT17, LRGUK, SLC13A4, RASSF6, APOBEC3F, GDF6, ITGA10, AFAP1L1, GPR20, F2RL2, PACSIN1, PPP4R3C, PRRT2, RBM20, CRYAA, MFAP3L, CACNA1E, LYPD5, MESP2,
SLC25A45, OLIG3, CLDN9, FAM131C, INSIG1, PLXNB3, KCNJ18, ACVRL1, EPHA1, SLC17A7, CHRFAM7A, MTMR11, HPGD, RAB42, SOWAHD, CXCL2, LRATD1, P2RX6, ACOT11, VAMP1, SIX1, NTRK1, AFP, TNK1, NLRC5,
RNASE1, PIK3R5, KRTCAP3, PRSS8, MYL3, HYAL1, FKBP1B, SOD3, COL3A1, ADAMTS18, ARHGAP20, CES3, SSX4B, ACBD4, KRT8, BATF2, RSPO2, CLIC5, HVCN1, ACAP1, KCNB2, SPTBN4, ARHGEF15, GGTLC2, BARHL2,
CAPN11, SACK1F, NKX6-2, STX1B, SLCO6A1, TRIM47, DAPL1, PARP9, FAM227B, CD9, PIK3R6, GNMT, FXYD7, TBC1D8B, SCG2, CAVIN3, G0S2, VEGFD, LTB, KIF12, F10, FOXA2, FOXI3, CABP1, VGF,
PODNL1, ART5, SLC52A1, PRCD, LGI1, UNC13D, LDHD, OLFML2A, STEAP1B, KAZALD1, RASGRP3, TNFRSF9, C4A, ERICH5, LRRC3B, SSX6P, SSC5D, GCNT1, TEKT3, SSX2, ACHE, LRRC10B, FGR, PRAP1, CCL3L1,
PPFIA2, PRR29, EMP3, RIPOR3, GDF7, FAXDC2, FOSB, LDLRAD2, RELB, EXOC3L1, GATA2, DSG2, SERPINB4, LAG3, RASGRP4, CXCL5, TSACC, GRB7, NEAT1, FGF17, NEU4, PERM1, PRND, DGKK, PSD2,
HSD17B14, CHD5, TMEM184A, ANKRD33B, PANX2, SLC7A7, PIWIL4, FOXA3, PGGHG, ANO9, THPO, MLKL, CSMD2, SULT1A2, NTNG2, NOXA1, NME8, PTGES, LTBP2, TMEM266, CNMD, MYH6, SOX10, GGT3P, GFOD1,
COL6A6, BSPRY, NRXN3, DPEP1, PLCG2, APOBEC3G, STXBP2, ASB9, MLPH, FAM47B, CPT1B, MYCBPAP, EPS8L1, SLCO4C1, TBXA2R, HS3ST3A1, RNF112, POU2F2, CCL3, SLC67A1, DNAH8, TIE1, SLC24A4, IGSF11
